Organism: Mus musculus
Source: Enrichr library Aging Perturbations from GEO
Set type: genes differentially expressed between older and younger samples
Resource: http://www.ncbi.nlm.nih.gov/geo/

Up-regulated or higher (84):
- Alb (albumin)
- Arxes1 (adipocyte-related X-chromosome expressed sequence 1)
- Arxes2 (adipocyte-related X-chromosome expressed sequence 2)
- BC023105 (cDNA sequence BC023105)
- Bcat1 (branched chain aminotransferase 1, cytosolic)
- C1galt1c1 (C1GALT1-specific chaperone 1)
- Ca2 (carbonic anhydrase 2)
- Ccdc152 (coiled-coil domain containing 152)
- Ccl2 (C-C motif chemokine ligand 2)
- Ccn1 (cellular communication network factor 1)
- Cdkl4 (cyclin dependent kinase like 4)
- Chil3 (chitinase-like 3)
- Chka (choline kinase alpha)
- Chrna5 (cholinergic receptor, nicotinic, alpha polypeptide 5)
- Cimap1c (ciliary microtubule associated protein 1C)
- Ct55 (cancer/testis antigen 55)
- Cxcl1 (C-X-C motif chemokine ligand 1)
- Cxcl10 (C-X-C motif chemokine ligand 10)
- Cxcl2 (C-X-C motif chemokine ligand 2)
- Cxcl9 (C-X-C motif chemokine ligand 9)
- Cyp2f2 (cytochrome P450, family 2, subfamily f, polypeptide 2)
- Elovl6 (ELOVL fatty acid elongase 6)
- F3 (coagulation factor III, tissue factor)
- Fabp9 (fatty acid binding protein 9, testis)
- Fam110c (family with sequence similarity 110, member C)
- Flacc1 (flagellum associated containing coiled-coil domains 1)
- Fos (Fos proto-oncogene, AP-1 transcription factor subunit)
- Gadd45a (growth arrest and DNA-damage-inducible 45 alpha)
- Gadd45b (growth arrest and DNA-damage-inducible 45 beta)
- Gadd45g (growth arrest and DNA-damage-inducible 45 gamma)
- Garin4 (golgi associated RAB2 interactor family member 4)
- Glrx3 (glutaredoxin 3)
- Gys2 (glycogen synthase 2)
- H2bc6 (H2B clustered histone 6)
- Hcar2 (hydroxycarboxylic acid receptor 2)
- Hephl1 (hephaestin-like 1)
- Hmgn5 (high-mobility group nucleosome binding domain 5)
- Hnmt (histamine N-methyltransferase)
- Hoxc10 (homeobox C10)
- Idi1 (isopentenyl-diphosphate delta isomerase)
- Ier3 (immediate early response 3)
- Ier5 (immediate early response 5)
- Il13ra2 (interleukin 13 receptor, alpha 2)
- Il6 (interleukin 6)
- Irf1 (interferon regulatory factor 1)
- Jun (Jun proto-oncogene, AP-1 transcription factor subunit)
- LOC100048884
- Lsmem1 (leucine-rich single-pass membrane protein 1)
- Ltf (lactotransferrin)
- Maff (Maf bZIP transcription factor F)
- Mal2 (mal, T cell differentiation protein 2)
- Mmp8 (matrix metallopeptidase 8)
- Mtrf1 (mitochondrial translational release factor 1)
- Mup2 (major urinary protein 2)
- Mup7 (major urinary protein 7)
- Net1 (neuroepithelial cell transforming gene 1)
- Nfil3 (nuclear factor, interleukin 3, regulated)
- Ngp (neutrophilic granule protein)
- Myc (Myc proto-oncogene, bHLH transcription factor)
- Optc (opticin)
- Pdk4 (pyruvate dehydrogenase kinase, isoenzyme 4)
- Pmp2 (peripheral myelin protein 2)
- Polg2 (polymerase (DNA directed), gamma 2, accessory subunit)
- Polr3g (polymerase (RNA) III (DNA directed) polypeptide G)
- Pon1 (paraoxonase 1)
- Prune2 (prune homolog 2)
- Ptgfr (prostaglandin F receptor)
- Ptx3 (pentraxin related gene)
- Retnlg (resistin like gamma)
- Rgs7 (regulator of G protein signaling 7)
- Rmp24 (ribonuclease MRP subunit p24)
- Rpp40 (ribonuclease P 40 subunit)
- S100a8 (S100 calcium binding protein A8 (calgranulin A))
- S100a9 (S100 calcium binding protein A9 (calgranulin B))
- Mup1 (major urinary protein 1)
- Spaca1 (sperm acrosome associated 1)
- St6galnac5 (ST6 (alpha-N-acetyl-neuraminyl-2,3-beta-galactosyl-1,3)-N-acetylgalactosaminide alpha-2,6-sialyltransferase 5)
- Sycp3 (synaptonemal complex protein 3)
- Tnc (tenascin C)
- Tnfaip3 (tumor necrosis factor, alpha-induced protein 3)
- Trim69 (tripartite motif-containing 69)
- Ugt3a2 (UDP glycosyltransferases 3 family, polypeptide A2)
- Vaultrc5 (vault RNA component 5)
- Zfp931 (zinc finger protein 931)

Down-regulated or lower (516):
Rasip1, Plekho1, Bcam, Cd5l, Smoc2, AI607873, Mmp2, Itgam, Ccl6, Parp8, Cd180, Retnla, Ear12, Plekho2, Cfp, Ccl9, Tie1, Ifi211, Dnm1, Gdf10, Ninj1, Ighv1-72, Syk, Sla, Nbl1,
Itgbl1, Kcnk6, Bank1, Sfrp2, Sema6a, Tspan7, Lcp1, Slc9a9, Ctss, Aqp1, Snord73b, Milr1, Tgfbi, Cd3g, Cyp2s1, Pilrb1, Wfdc17, Fcer1g, Depp1, Stab1, Prg4, Tgfbr2, Itga9, Lbr, Coro1a,
Inmt, Pecam1, Itga4, H2-Eb1, Tpsb2, Gm5431, Myo1f, Sting1, Cpa3, Gucy1a1, Fhl5, Arhgdib, Lat2, Efhd2, Ifi30, Fn1, Gprc5c, Plek, Cmah, Rasgrp3, Tm4sf1, Tspan2, Lpar1, Ly86, Cdh5,
Axl, Igkv1-135, Marcksl1, Myo1g, Pdgfra, Hbb-bt, H2-Ab1, Ncf1, Cd34, Uap1l1, Fgl2, Gpc6, Chp2, Cd53, Gm3892, Aebp1, Fyb1, Ifi203, Sorbs3, Phldb2, Rps13, Cysltr1, Akt3, Igk-V1, Ccl5,
Nrros, Il33, Penk, Pi15, Plau, H2-Ob, Glis2, Aldh1a2, Mzb1, Cd209f, Fbln2, Mir199a-1, Cd248, Cd93, B3gnt3, Cxcr3, Pira2, Cpe, Tmtc1, Aplnr, Lyz1, Lmo2, Cd33, 4933409K07Rik, Slc11a1,
Fbln1, Igkv6-15, Lvrn, Kmo, Arhgap25, Lilra6, Gas1, Cd38, Napsa, Nkg7, Mamdc2, Myof, Nkain4, Cotl1, Col6a6, Myh11, Cxcl16, Tmem204, Gas6, Clec14a, Cygb, Igkv6-23, Alox15, Capg, Ccl21f,
Abcg2, Pitpnc1, Tagap, C3ar1, Ms4a8a, Cybb, Rcn3, Igkv4-80, Kank3, Arhgap4, Myo1e, Kdr, Lrrn4, Gas7, Pdgfrb, Tm6sf1, Mgl2, Cnn2, Podxl, Lrrc8c, Ear10, D17H6S56E-5, Cdh11, Gja5, Fbn1,
Apobec3, Abca8a, Cd74, Gimap4, Slc38a1, Pip4k2a, Mtmr11, Cuzd1, Cyth4, Cd300ld5, Gm5859, Lama2, Ifitm3, Cytl1, Ehd4, Ccn3, Antxr1, Tnfrsf1b, C5ar1, Themis2, C1qb, Wt1, Hpse, Tnxb, H2-Aa,
Snord95, Egfl7, Sfxn3, Adgre1, Lsp1, Dab2, Entpd1, LOC637260, Mir103-2, Vit, Ltbp1, Cbr2, Flnb, Fstl1, Fyn, Efhd1, Igfbp6, Itgb2, Spock2, Cd79a, Ntn4, Mir223, Il10ra, Plxna4, Frmd4b,
Mrc1, Tlr7, Gucy1a2, Adcy7, Cd84, 4930578G10Rik, Eng, Ifi205, Hba-a1, S1pr1, Rapgef5, Clec4a1, Slco2b1, Evi2a, Ms4a6c, Npy1r, Cnn3, Ecm1, Tmem119, Eln, Pdlim1, Dtx3, Adgrg6, Col14a1, Zyx,
Mafb, Plxnc1, Arap3, Mfap5, Col6a5, Sfrp4, Ms4a1, Vcan, Renbp, C1qc, Cd209a, Lilrb4a, Lilrb4b, Myl9, Has2, Vwf, Slc7a2, Ctsh, Iglc3, Susd2, Fli1, Rbpj, Alox5, Aoah, Cd209d,
Adgrd1, Unc93b1, Kcnn4, Galnt15, Ighv1-53, Ptgs1, Ly6c1, 6330407A03Rik, LHFP, Gvin4, Dcn, Lyve1, Ptprc, Ints6l, Stard9, Mgp, Rgs18, Anpep, Fndc1, Clec4n, Ptpn6, Il1rl2, Ace, Tspan13, Ccn2,
Slco2a1, Igkv4-55, Il7r, Flrt2, Adgrl4, Csf1r, Pdpn, Tyrobp, Scara3, Gpm6a, Cd209b, Dpep1, Folr2, Tagln, Adgrg1, Pnet-ps, Msr1, Pcdh18, Nfam1, Ablim3, Msln, Ccr2, Tmsb4x, Lum, Wipf1,
Nova1, Nherf2, Col3a1, LOC433053, Laptm5, Cd109, Jchain, Ang, Ltbp4, Mmrn1, Crip1, Fxyd5, Elmo1, Ap1s2, 9930111J21Rik2, Selp, Sult1e1, Cytip, Plat, Phxr4, Ly6a, Tagln2, Ptafr, Upk3b, Fcgr2b,
Ptpn22, Sdc3, AI503316, Klhl6, Ccl8, Stard8, Clic1, Ednrb, Serinc5, Ms4a4d, Igkc, Rab7b, Rgs10, Scara5, Plxnb2, Cerk, Ccr5, Nrp2, Calcrl, Nceh1, Alox5ap, Lyz2, Pla2g2d, Smagp, Krt19,
Cd200, Blnk, Inpp5d, Igkj1, Cd52, Arhgap45, C1qa, Pde3a, Olfml2b, Hcls1, Gpc3, Crispld2, Ear2, S1pr3, Sparcl1, Ms4a4a, Ano1, Rassf4, Pkhd1l1, Irf5, Klf2, Ly6d, Cd163, Cd86, Gm3893,
Gpnmb, Zfp521, Wdfy4, Mmp14, Slamf9, Mir29c, Gimap3, Fmod, Cilp, Timp2, Plac9, Gm2192, Vsig4, Il2rg, Dpep2, Fcna, Hbb-b1, Mir27b, Clec4a3, Timd4, Pla1a, Klf7, Plvap, Gfpt2, Cd79b,
Ighm, Wnt2b, Dock2, Cd37, Niban1, Mcpt4, Cxcr4, Tmsb10, Rgs5, Il13ra1, Pirb, Igkv4-70, Pf4, Pamr1, Edn1, Abca9, Igkv1-117, Ms4a6b, Clec10a, Ptprb, Osr1, Upk1b, Ldb2, Lcp2, Mpeg1,
Ackr2, Cd209g, Jam2, Aspn, Lgmn, Gabra3, Igkv9-120, Rhoj, Dact1, Gria3, Pld4, P2ry6, Cd300ld, 4930466F19Rik, Itpkb, Tmem100, Ccnd1, Gpm6b, Fcrl2, Nckap1l, Cmtm3, Slc29a1, Mmrn2, Selplg, Ahnak2,
Abca6, Ighv1-26, Smpd3, Cxcl13, Rbp1, AB124611, Eps8, Spi1, Stmn2, Ces2g, Tppp3, Cpxm2, Tnfsf10, Emp3, Cd48, Avpr1a, F13a1, Cd2, Cd68, Alas2, Crisp1, Neurl3, Pi16, Adgrf5, Npr1,
Slfn2, Igkv4-68, Arhgap30, Tbxas1, Cldn5, Ccl24, Tek, Fmo2, Fcgr3, Cyba, Igkv6-20, Csf2rb2, Cfh, Dpp4, Esam, Ceacam1

Gene list: Mouse peripheral adipocyte 14 months vs 18 months GSE25905 aging:299
Study: GSE25905
